CPC006 SKLU1 6H-BRD-K28907958-11.1
Homo sapiens, Enrichr library LINCS L1000 Chem Pert

Set type: genes differentially expressed after treatment with a drug or compound
Resource: https://clue.io/

Up-regulated or higher (117):
- AAK1 (AP2 associated kinase 1)
- ABCD3 (ATP binding cassette subfamily D member 3)
- ABHD2 (abhydrolase domain containing 2, acylglycerol lipase)
- ADGRE5 (adhesion G protein-coupled receptor E5)
- AGO2 (argonaute RISC catalytic component 2)
- AKR1C3 (aldo-keto reductase family 1 member C3)
- ALDH18A1 (aldehyde dehydrogenase 18 family member A1)
- ANXA11 (annexin A11)
- AP2S1 (adaptor related protein complex 2 subunit sigma 1)
- APMAP (adipocyte plasma membrane associated protein)
- APOE (apolipoprotein E)
- AQP1 (aquaporin 1 (Colton blood group))
- ARHGAP35 (Rho GTPase activating protein 35)
- ARID5B (AT-rich interaction domain 5B)
- ARL8B (ARF like GTPase 8B)
- ARMC1 (armadillo repeat containing 1)
- ASPA (aspartoacylase)
- ATG10 (autophagy related 10)
- ATP2B2 (ATPase plasma membrane Ca2+ transporting 2)
- ATP2C1 (ATPase secretory pathway Ca2+ transporting 1)
- ATP5F1D (ATP synthase F1 subunit delta)
- ATXN10 (ataxin 10)
- B9D2 (B9 domain containing 2)
- BCKDK (branched chain keto acid dehydrogenase kinase)
- BCL10 (BCL10 immune signaling adaptor)
- BLTP2 (bridge-like lipid transfer protein family member 2)
- C11orf71 (chromosome 11 open reading frame 71)
- CA4 (carbonic anhydrase 4)
- CARMIL1 (capping protein regulator and myosin 1 linker 1)
- CASP6 (caspase 6)
- CBX3 (chromobox 3)
- CCDC15 (coiled-coil domain containing 15)
- CCDC25 (coiled-coil domain containing 25)
- CCDC59 (coiled-coil domain containing 59)
- CCDC91 (coiled-coil domain containing 91)
- CCR9 (C-C motif chemokine receptor 9)
- CD244 (CD244 molecule)
- CD44 (CD44 molecule (IN blood group))
- CD47 (CD47 molecule)
- CDC14B (cell division cycle 14B)
- CDKN1C (cyclin dependent kinase inhibitor 1C)
- CELF3 (CUGBP Elav-like family member 3)
- CENPS (centromere protein S)
- CEP72 (centrosomal protein 72)
- CERS4 (ceramide synthase 4)
- CHI3L1 (chitinase 3 like 1)
- CLDN7 (claudin 7)
- CLN8 (CLN8 transmembrane ER and ERGIC protein)
- CNOT3 (CCR4-NOT transcription complex subunit 3)
- CNOT6 (CCR4-NOT transcription complex subunit 6)
- CNOT8 (CCR4-NOT transcription complex subunit 8)
- COL1A1 (collagen type I alpha 1 chain)
- CSNK2A1 (casein kinase 2 alpha 1)
- CYTH1 (cytohesin 1)
- DCAF11 (DDB1 and CUL4 associated factor 11)
- DDX10 (DEAD-box helicase 10)
- DERA (deoxyribose-phosphate aldolase)
- DHRS7 (dehydrogenase/reductase 7)
- DICER1 (dicer 1, ribonuclease III)
- DLEC1 (DLEC1 cilia and flagella associated protein)
- DNTTIP2 (deoxynucleotidyltransferase terminal interacting protein 2)
- DPM2 (dolichyl-phosphate mannosyltransferase subunit 2, regulatory)
- EAF2 (ELL associated factor 2)
- EDEM3 (ER degradation enhancing alpha-mannosidase like protein 3)
- EIF4B (eukaryotic translation initiation factor 4B)
- EIF4E (eukaryotic translation initiation factor 4E)
- EMC7 (ER membrane protein complex subunit 7)
- EN1 (engrailed homeobox 1)
- ENPP1 (ectonucleotide pyrophosphatase/phosphodiesterase 1)
- EPB41L3 (erythrocyte membrane protein band 4.1 like 3)
- ESR1 (estrogen receptor 1)
- FAIM (Fas apoptotic inhibitory molecule)
- FBXL12 (F-box and leucine rich repeat protein 12)
- FZD3 (frizzled class receptor 3)
- GK2 (glycerol kinase 2)
- GNL3L (G protein nucleolar 3 like)
- GPATCH1 (G-patch domain containing 1)
- GRIP2 (glutamate receptor interacting protein 2)
- GULP1 (GULP PTB domain containing engulfment adaptor 1)
- HDAC6 (histone deacetylase 6)
- HEMK1 (HemK methyltransferase 1, mitochondrial release factors N(5)-glutamine)
- HKDC1 (hexokinase domain containing 1)
- HLA-DRA (major histocompatibility complex, class II, DR alpha)
- HNF4G (hepatocyte nuclear factor 4 gamma)
- IFT122 (intraflagellar transport 122)
- ITM2B (integral membrane protein 2B)
- ITSN1 (intersectin 1)
- KRT5 (keratin 5)
- L1CAM (L1 cell adhesion molecule)
- LAP3 (leucine aminopeptidase 3)
- LOXL3 (lysyl oxidase like 3)
- MVB12B (multivesicular body subunit 12B)
- NABP1 (nucleic acid binding protein 1)
- NPAS1 (neuronal PAS domain protein 1)
- PHKB (phosphorylase kinase regulatory subunit beta)
- POLE2 (DNA polymerase epsilon 2, accessory subunit)
- POLR1C (RNA polymerase I and III subunit C)
- PRCP (prolylcarboxypeptidase)
- PSIP1 (PC4 and SRSF1 interacting protein 1)
- PTPRF (protein tyrosine phosphatase receptor type F)
- RAP1GAP (RAP1 GTPase activating protein)
- REG1CP (regenerating family member 1 gamma, pseudogene)
- REX1BD (required for excision 1-B domain containing)
- RNGTT (RNA guanylyltransferase and 5'-phosphatase)
- SMYD3 (SET and MYND domain containing 3)
- SPEN (spen family transcriptional repressor)
- ST6GAL1 (ST6 beta-galactoside alpha-2,6-sialyltransferase 1)
- STX1A (syntaxin 1A)
- SYK (spleen associated tyrosine kinase)
- TBC1D1 (TBC1 domain family member 1)
- TMEM230 (transmembrane protein 230)
- TP53BP1 (tumor protein p53 binding protein 1)
- TRIM13 (tripartite motif containing 13)
- UBE2C (ubiquitin conjugating enzyme E2 C)
- UBQLN2 (ubiquilin 2)
- UTP14A (UTP14A small subunit processome component)
- WASHC3 (WASH complex subunit 3)

Down-regulated or lower (46):
AGPAT4, ANGPT2, ANXA7, AOAH, ARHGAP25, ARL4C, ASS1, ATG12, ATP2A3, ATXN2L, BPHL, CDC5L, CDK1, CDX4, CFAP68, COX7C, CPA1, CPA2, CRTC3, CRY2, CYP1A1, DAXX, DECR2, DUSP3, EGFR,
EID1, FBXW4P1, FKBP14, GZMH, IARS2, IPO13, ITCH, KRT31, KRT8P12, MTMR7, NPHS2, OR10J1, OXCT1, PRG4, PWP1, SERPINA6, SLC11A2, SNHG20, TMA16, TMEM258, ZNF638
